Set: Thymopentin_LS 180
Species: Homo sapiens
Database: Harmonizome dataset Tahoe Therapeutics Tahoe 100M Perturbation Atlas
Description: Thymopentin perturbation in LS 180 cell line (Tahoe Therapeutics)
Set type: drug perturbation
Association: gene-drug perturbation associations by differential expression of gene following drug perturbation
Measurement: gene expression by RNA-seq

Increased expression (100):
HSPA5, HSP90B1, MDM2, EREG, GAPDH, FAM13A, GOLGA4, TNFRSF10B, KDM3A, DSPP, ANXA2, EPCAM, RNF145, GFPT1, OGA, PPP2R2A, RNF43, TXNIP, P4HA1, HSP90AB1, MED13L, RBM39, DSG2, RAB1A, PGK1,
RAB3GAP1, CLTC, FHIP1A, WAC, LDHA, DERA, CANX, UBA6, FBXW7, PTMA, TM9SF3, RBPJ, TNKS, BTBD9, DSCAM, PRELID2, HSPD1, KRT18, GPRC5A, USP3, AREG, ZFAND3, KLF5, ERO1A, CD2AP,
ZNF292, SLC7A11, EPS8, GSK3B, GARS1, ESYT2, WDR45B, NEK7, H1-0, NUP58, SETD5, SEC31A, MON2, RLF, NPM1, PDIA4, SUCO, NAMPT, MBNL2, PUM2, ACBD3, EXOC1, MTHFD2, CALR, EHF,
COPA, ZFC3H1, CCNY, ANKRD11, KIF5B, MXI1, HSD17B12, ERRFI1, YME1L1, YTHDC1, ADAM17, KRT8, RPLP0, TM9SF2, SHROOM3, MINDY2, TFG, PTPRR, ARFGEF2, SERINC5, COPB1, EEF1A1, HNRNPA1, GCC2, TAF1D

Decreased expression (100):
- NPSR1 (neuropeptide S receptor 1)
- TMSB10 (thymosin beta 10)
- MUC6 (mucin 6, oligomeric mucus/gel-forming (gene/pseudogene))
- CD55 (CD55 molecule (Cromer blood group))
- NALF1 (NALCN channel auxiliary factor 1)
- GMDS (GDP-mannose 4,6-dehydratase)
- MUC5AC (mucin 5AC, oligomeric mucus/gel-forming)
- RPS6 (ribosomal protein S6)
- GRIN2B (glutamate ionotropic receptor NMDA type subunit 2B)
- GREB1L (GREB1 like retinoic acid receptor coactivator)
- MYO1E (myosin IE)
- VCL (vinculin)
- RNF217 (ring finger protein 217)
- ONECUT3 (one cut homeobox 3)
- PTPRK (protein tyrosine phosphatase receptor type K)
- EGFR (epidermal growth factor receptor)
- HSP90AA1 (heat shock protein 90 alpha family class A member 1)
- CEMIP (cell migration inducing hyaluronidase 1)
- TNS4 (tensin 4)
- MAML3 (mastermind like transcriptional coactivator 3)
- SLC35F3 (solute carrier family 35 member F3)
- MUC5B (mucin 5B, oligomeric mucus/gel-forming)
- ANTXR2 (ANTXR cell adhesion molecule 2)
- RPS19 (ribosomal protein S19)
- POTEF (POTE ankyrin domain family member F)
- PHLDA1 (pleckstrin homology like domain family A member 1)
- ALCAM (activated leukocyte cell adhesion molecule)
- AGAP1 (ArfGAP with GTPase domain, ankyrin repeat and PH domain 1)
- PITPNC1 (phosphatidylinositol transfer protein cytoplasmic 1)
- PDLIM5 (PDZ and LIM domain 5)
- EXT1 (exostosin glycosyltransferase 1)
- IMMP2L (inner mitochondrial membrane peptidase subunit 2)
- FLNB (filamin B)
- PSD3 (pleckstrin and Sec7 domain containing 3)
- MBNL1 (muscleblind like splicing regulator 1)
- PDE4D (phosphodiesterase 4D)
- SAMD5 (sterile alpha motif domain containing 5)
- LOC102724023 (glutamine amidotransferase class 1 domain containing 3B)
- RPL36 (ribosomal protein L36)
- CCSER1 (coiled-coil serine rich protein 1)
- MT2A (metallothionein 2A)
- SVIL (supervillin)
- GPHN (gephyrin)
- SLC2A1 (solute carrier family 2 member 1)
- RPS29 (ribosomal protein S29)
- RPLP2 (ribosomal protein lateral stalk subunit P2)
- ABHD2 (abhydrolase domain containing 2, acylglycerol lipase)
- LRCH1 (leucine rich repeats and calponin homology domain containing 1)
- CADPS (calcium dependent secretion activator)
- RPL37A (ribosomal protein L37a)
- LPP (LIM domain containing preferred translocation partner in lipoma)
- FHIT (fragile histidine triad diadenosine triphosphatase)
- SMYD3 (SET and MYND domain containing 3)
- FOXP1 (forkhead box P1)
- EPHB2 (EPH receptor B2)
- CALB1 (calbindin 1)
- ZSWIM6 (zinc finger SWIM-type containing 6)
- ABR (ABR activator of RhoGEF and GTPase)
- MPRIP (myosin phosphatase Rho interacting protein)
- ACTN4 (actinin alpha 4)
- SOX4 (SRY-box transcription factor 4)
- ITGA6 (integrin subunit alpha 6)
- PATJ (PATJ crumbs cell polarity complex component)
- ARID1B (AT-rich interaction domain 1B)
- ITPR2 (inositol 1,4,5-trisphosphate receptor type 2)
- RAD51B (RAD51 paralog B)
- PMEPA1 (prostate transmembrane protein, androgen induced 1)
- MECOM (MDS1 and EVI1 complex locus)
- EEPD1 (endonuclease/exonuclease/phosphatase family domain containing 1)
- IGF1R (insulin like growth factor 1 receptor)
- TPM4 (tropomyosin 4)
- EGR1 (early growth response 1)
- PTPRG (protein tyrosine phosphatase receptor type G)
- SH3D19 (SH3 domain containing 19)
- ZBTB20 (zinc finger and BTB domain containing 20)
- CUX1 (cut like homeobox 1)
- SLCO1B3-SLCO1B7 (SLCO1B3-SLCO1B7 readthrough)
- BCAT1 (branched chain amino acid transaminase 1)
- B4GALNT3 (beta-1,4-N-acetyl-galactosaminyltransferase 3)
- FOSL1 (FOS like 1, AP-1 transcription factor subunit)
- MUC17 (mucin 17, cell surface associated)
- PPP3CA (protein phosphatase 3 catalytic subunit alpha)
- RPL31 (ribosomal protein L31)
- LSAMP (limbic system associated membrane protein)
- MRPS6 (mitochondrial ribosomal protein S6)
- DGKH (diacylglycerol kinase eta)
- RABGAP1L (RAB GTPase activating protein 1 like)
- GTF2IRD1 (GTF2I repeat domain containing 1)
- FAT1 (FAT atypical cadherin 1)
- TRAPPC9 (trafficking protein particle complex subunit 9)
- PFN1 (profilin 1)
- RPS12 (ribosomal protein S12)
- FRMD5 (FERM domain containing 5)
- FOXO1 (forkhead box O1)
- FBXO11 (F-box protein 11)
- ITGB4 (integrin subunit beta 4)
- EIF4G3 (eukaryotic translation initiation factor 4 gamma 3)
- ST3GAL1 (ST3 beta-galactoside alpha-2,3-sialyltransferase 1)
- KANK1 (KN motif and ankyrin repeat domains 1)
- NRXN3 (neurexin 3)
